Gene set: LJP009 A375 24H-ON-01910-1.11
Species: Homo sapiens
Database: Enrichr library LINCS L1000 Chem Pert
Set type: genes differentially expressed after treatment with a drug or compound
Resource: https://clue.io/

Up-regulated or higher (67):
- H2BC5 (H2B clustered histone 5)
- CDC25A (cell division cycle 25A)
- UAP1 (UDP-N-acetylglucosamine pyrophosphorylase 1)
- ACTG2 (actin gamma 2, smooth muscle)
- FOSL1 (FOS like 1, AP-1 transcription factor subunit)
- REXO2 (RNA exonuclease 2)
- HMOX1 (heme oxygenase 1)
- GJA1 (gap junction protein alpha 1)
- H2BC9 (H2B clustered histone 9)
- ATF3 (activating transcription factor 3)
- SPARCL1 (SPARC like 1)
- INSM1 (INSM transcriptional repressor 1)
- BCAT1 (branched chain amino acid transaminase 1)
- HSPB8 (heat shock protein family B (small) member 8)
- H2BC12 (H2B clustered histone 12)
- TAGLN (transgelin)
- MT1E (metallothionein 1E)
- SYNJ2 (synaptojanin 2)
- FHL2 (four and a half LIM domains 2)
- H2BC12L (H2B clustered histone 12 like)
- CHORDC1 (cysteine and histidine rich domain containing 1)
- EGR1 (early growth response 1)
- BIRC3 (baculoviral IAP repeat containing 3)
- PTGDS (prostaglandin D2 synthase)
- CCN1 (cellular communication network factor 1)
- TENT5A (terminal nucleotidyltransferase 5A)
- CAV1 (caveolin 1)
- ADRB2 (adrenoceptor beta 2)
- PAWR (pro-apoptotic WT1 regulator)
- F3 (coagulation factor III, tissue factor)
- SORD (sorbitol dehydrogenase)
- RGS2 (regulator of G protein signaling 2)
- H2AC6 (H2A clustered histone 6)
- ISOC1 (isochorismatase domain containing 1)
- ENPP2 (ectonucleotide pyrophosphatase/phosphodiesterase 2)
- PLS3 (plastin 3)
- PLK2 (polo like kinase 2)
- TPM1 (tropomyosin 1)
- VDAC1 (voltage dependent anion channel 1)
- ZW10 (zw10 kinetochore protein)
- CRISP3 (cysteine rich secretory protein 3)
- CCND2 (cyclin D2)
- MMP9 (matrix metallopeptidase 9)
- CITED2 (Cbp/p300 interacting transactivator with ED-rich tail 2)
- OXSR1 (oxidative stress responsive kinase 1)
- WT1 (WT1 transcription factor)
- AUTS2 (activator of transcription and developmental regulator AUTS2)
- CBS (cystathionine beta-synthase)
- FKBP11 (FKBP prolyl isomerase 11)
- H1-2 (H1.2 linker histone, cluster member)
- CNN3 (calponin 3)
- DNMT3A (DNA methyltransferase 3 alpha)
- HACD1 (3-hydroxyacyl-CoA dehydratase 1)
- LOC100286895 (cell division cycle 27 homolog pseudogene)
- RSL1D1 (ribosomal L1 domain containing 1)
- H2BC7 (H2B clustered histone 7)
- LEFTY1 (left-right determination factor 1)
- ARL4A (ARF like GTPase 4A)
- ERBB4 (erb-b2 receptor tyrosine kinase 4)
- LMO3 (LIM domain only 3)
- C7 (complement C7)
- LRRFIP1 (LRR binding FLII interacting protein 1)
- HBEGF (heparin binding EGF like growth factor)
- BAG3 (BAG cochaperone 3)
- H2BC6 (H2B clustered histone 6)
- GADD45A (growth arrest and DNA damage inducible alpha)
- MYH11 (myosin heavy chain 11)

Down-regulated or lower (77):
AKT1, ANXA11, AQP3, ATXN1, CA12, CADM1, CDK1, CEMIP2, CIT, COL1A1, COL1A2, COL3A1, COL5A2, CYP1B1, DAG1, DNAJB1, DNAJC12, DPYSL3, DYNLT3, ERBB3, ETFB, ETV1, FBN1, FXYD3, GNAS,
HOXA5, HSPA1A, IDH2, IGFBP5, IGSF3, JAG1, KRT23, LAMB1, LAMP3, LEF1, LGALS3BP, LPAR1, LXN, NEDD9, NES, NID2, PGM1, PHACTR2, PLAT, PLIN2, PLPP2, POSTN, PPIC, PRKCD, PSD3,
QARS, QPCT, RAB13, RPN2, S100A7, SCGB1A1, SELENOP, SERPINA3, SLC16A3, SLC26A2, SLC2A10, SOX11, SPARC, SPRR3, SPTSSA, SUCLG2, TF, THBS2, TM9SF3, TOP2A, TP53, TUBA1A, UBE2C, VCAN, WIPF1,
WNT5A, ZCCHC24
